# GSE163240 3 V 0 ENZALUTAMIDE HUMAN

Organism: Homo sapiens
Source: Enrichr library RummaGEO DrugPerturbations 2025
Set type: genes differentially expressed after treatment with a drug or compound
Resource: https://rummageo.com/

Up-regulated or higher (1183):
NECAP2, TMEM178B, GJA3, ZNF439, VSTM5, MTSS1, RASA4, HNF4G, GBGT1, HSD17B12, SON, COPRS, SERP2, HGD, EIF1AX, SFMBT1, S100Z, SNRPB2, HSD17B11, ANKH, CALU, DLX1, KMT5B, LYRM4, ASAP3,
TRIM24, TDRD1, FGFR1, TLL2, SLC44A5, SNX9, FNDC4, HENMT1, LGR4, INSM1, HMGXB4, SH3RF3, CDRT15, ARHGEF3, RNGTT, ZSCAN9, DNAJC4, VCP, ITFG2, SLC1A2, PRKAA2, PUDP, ARSD, RPS27A, RAB3IP,
DSC3, SVIL, LAMB1, WAPL, TTF1, RIBC2, TMEM179, NDRG1, POU3F3, PACS1, SLC15A4, SLC6A17, RNF157, MTFR1L, ZNF311, RPS24, UBE2J1, GHDC, GARNL3, ATP8A1, GLYCTK, PLCB3, HAO1, ELAVL3, GALC,
ADAR, TRRAP, GNAI1, ZNF43, EPS8, ZNF506, RFLNA, ZNF273, RPL21, ZNF93, MYO6, IQGAP2, INIP, ADRB1, RALGAPA2, SGSM1, ENG, HOXA10, METAP2, CD24, NT5C2, LRRC4C, ZBTB9, ASXL1, SLC36A4,
PPP1R11, PSMB8, CRIM1, SLC35B2, ARNT2, B2M, RIMS4, DNAJC25, SERPINH1, UNC13A, AVPR1B, TCAF1, RASSF8, TOP6BL, NFIB, DOLPP1, ABITRAM, CLCNKA, CREB3L2, SLC35D1, MTERF2, SETD2, PCDHB5, RFX6, SYN1,
TM9SF2, ZNF704, EMILIN2, NIPAL2, MARCKSL1, PXMP2, PNRC2, SMIM29, IRS2, IPO5, PIGU, MEST, ZNF22, ARL17B, DEPDC7, EPAS1, RAB11FIP4, ZBED1, CYRIB, KBTBD11, ERRFI1, SF1, AKR1E2, HOMER2, TNFAIP1,
ACSS1, MPG, NHEJ1, CELSR3, RIC3, PLPP5, LEMD2, RPL22, LRP11, SMIM7, BIVM, SORBS2, ZNF608, ZNF677, ZFHX4, PPM1E, ELAPOR1, PPP2R2B, KCNK15, DNAJA4, FAM13C, CNTNAP2, KDM3B, FARP1, ZNF415,
ASPH, SORBS3, LIFR, UBAP2, CA5B, FKBP15, RHOA, SIX1, PRRC2B, SPPL3, SCRN1, MAP7D2, SFSWAP, GNAQ, PGM2L1, CMTM8, HTATIP2, SEMA3E, GIT1, SIX2, POGLUT3, GUCY1B1, ACOT2, EVX1, P3H3,
PTK2, BACE2, LRCH2, HERC6, ZNF136, SRI, PSMB7, CTDSPL, NRXN3, FBLIM1, PPP2R3A, AP5B1, PTPRA, BHLHE41, TRAM2, BRMS1L, VAT1L, IQGAP1, GOSR1, SYCP2, RAD21, DZIP1, CACNG4, RPL11, UBE2R2,
PKHD1, KDM1A, NKX2-2, CRYZL1, KIF21B, GPATCH8, MEF2A, TAB3, SLC35E1, TOR1B, EPB41, ZNF486, ZBTB39, AKAP8L, UBE2V1, TOP1MT, RBM4B, SCAMP5, CYTH3, SURF4, YTHDC1, TMEM87A, IGSF3, SGMS1, DOCK7,
UBE2G2, PROCA1, TEX10, IGFBPL1, PARP8, PTPN3, S100A10, FAM171B, PLEKHA5, SET, ACE, NAP1L5, CXorf38, EMX1, PPP1R3C, ERAP2, SPRED2, NEK6, SIAH3, FUBP3, DPF2, MST1R, ZNF724, SMYD2, RNASE4,
MEP1A, CRHBP, RAB1B, DPP3, UBE4B, KIAA1217, ARPIN-AP3S2, ZNF443, GRAMD2B, INSM2, RPL9, SRSF12, TRIM36, SGPP2, PSMC2, RABGAP1, TMEM216, FIBP, PAPSS1, ITGA6, FBXO6, UCP2, UBAC2, PDHA1, SLC39A7,
MPHOSPH10, C5, VMA12, UXT, ALDH2, SSX3, PARVA, RALA, ARHGEF37, NHLRC1, CAMKK2, SUMO2, KLK2, CIZ1, CTNNAL1, AMOTL1, SIM2, IFNGR2, FCHSD1, PHYHIPL, PLD6, YIPF3, ZRSR2, DOCK2, MAPK9,
CACNA1B, NAA40, TBC1D4, FAM222A, FERMT3, PABPC1, KIAA0319, AGR2, VEZT, STK35, TTC6, ACAA2, NKX2-3, LHX6, ZFP3, DPYSL3, SCN8A, ZNF135, B3GAT1, MAF1, MMP28, CCT7, AMPD3, HNF1A, BMP8B,
SULT4A1, RNF10, FANCE, PDCL, RHOT1, RALGDS, RACK1, NFASC, MICOS10, ZMYND8, CDH17, TPP2, RPL15, PTK7, AFTPH, TAF4, NPM2, FZR1, ZNF541, CNTRL, RBM18, ZNF395, SORBS1, ZCCHC7, CARS2,
SSTR1, SYK, MCU, ZNF354C, LXN, PRKCA, UCHL1, PIGA, GPR107, STK24, CSNK2A2, CMTM3, ZNF462, FN3K, TP53BP1, PKN1, CNOT2, NUDT15, MCCC2, DDAH2, RSKR, TMX4, DENND1A, XK, NUB1,
FAM167A, PLOD2, GTF3C5, PTBP3, AVPR1A, RPL32, FAM149A, PBX3, ZNF92, CLPTM1, CDK14, SGCE, DSCAM, SBK1, HYLS1, LAMP5, DHX57, PDZRN3, ZNF594, ARHGEF7, SUZ12, RPS6, LNX1, ZNF629, BCL7A,
KLF7, NME4, PRXL2A, LRIG3, ATP2A2, CAPZB, RERE, MARK2, CORO2A, PXYLP1, KRT222, FNBP1, SELENON, SH3PXD2A, PLEK2, SND1, LDHB, BCL11A, TLX1, SLC45A3, AKT3, RAB8A, OTUB1, QSOX2, TET3,
QPCT, LINGO1, SAMD4A, SCIN, TOR1A, IFT20, ZNF785, ZZEF1, DLG1, EXOC6, CTDSP2, RAD50, ZBTB26, MAP4K4, LBR, PM20D2, CERCAM, PCBP2, CAPN5, GLYATL1B, DHRSX, RTN1, PHF21B, GPR160, RBM26,
OTULINL, KAT5, ZNF85, INA, CDH26, DNAH2, ZFTA, ACY3, RTN3, TTC3, LRRC75B, FBP1, ERC2, IFI30, GREB1L, CTTNBP2NL, UTY, CD47, YWHAQ, PTPN21, KDM5D, RPS18, PALM, LEMD3, RPS6KA3,
PRKAG2, KIF13B, ANKRD52, HSPA9, ANXA7, ADD2, SYNJ2, MLLT3, PLEKHF2, DNAAF9, HP1BP3, FMN1, TMEM248, GPX3, INPP4B, SMIM13, PAPOLG, MCAM, RPS15A, RNF145, PTGES, CIMAP3, CPNE4, CNNM1, RGS11,
PHLDB2, RASSF6, GPD2, SYVN1, COX8A, LTA4H, RPL37, RPS20, AGK, TNFAIP2, PSMD11, NT5C3A, ADAM7, FAM217B, BCL11B, PCDHA12, CPLANE1, PLIN2, ENOX1, NXPH2, MACO1, SMARCC1, SNX4, LRRC43, JAM3,
KDELR2, H2AZ2, RSRC2, TSPAN13, MAP6, ZNF618, ZNF107, ZC3H13, NDUFA8, BTRC, NEFL, STARD3NL, CRY2, SP8, RPS8, IDI1, PXDN, NRCAM, ZNF738, NDUFB2, DENND4C, STIP1, XDH, ZIK1, APELA,
CKMT1A, IGF1R, RAI1, BTBD9, AFF1, ITSN1, ALDH5A1, C2CD3, PARP14, DELE1, SLC39A6, ATP6V1G1, CHUK, FAM168B, CIMIP2C, C12orf56, PDXDC1, EHD1, CTBP2, ARHGAP28, COCH, FAM222B, SCCPDH, RPL12, PIR,
KCNH4, RELA, ZSWIM5, HSBP1, AGAP1, ANKRD13B, FOXP1, RASAL3, RAB1A, MRS2, SHC1, DNAH5, GLE1, NUDT3, CCT4, CRABP1, SLCO5A1, MAPT, CDC50B, MISP, IFNLR1, RPS4X, CHN1, ARHGAP32, SPTSSB,
RPAP3, TMEM205, RIOX2, C1orf116, MLEC, BICC1, RAB14, USP14, PYGO2, GOLM1, AFDN, PHKA2, RAC2, NR1H4, FNIP2, POMT1, GRIP2, PPP6R3, GSTM4, MBOAT1, GPLD1, PCDHB2, PROSER1, LHX9, ATRN,
KDM2A, EFNB2, EML4, RNF128, OSBPL10, SPINK5, SH3RF1, LTBP1, ZNF619, ALPL, MERTK, LRCH1, PKMYT1, HSP90B1, ZNF292, SLC44A4, VPS72, LRRC37B, SPATS2L, GTF3C4, SPTLC2, RNF138, RHEB, FUCA1, DTX3,
CNKSR3, HDX, CEMIP2, SMIM3, FUNDC1, SLC23A1, B4GALNT3, EDARADD, ANKRD10, CTNND2, HECTD4, DIABLO, SPTBN2, KISS1R, PPM1B, FAM3B, MYEF2, NMD3, PCDHB7, RAD23B, LPIN2, CDC23, RPS14, ZBTB18, ITPRIPL2,
PRKCE, LMBR1, C2orf72, CNTFR, TMEM98, AGPAT3, DSTN, RPS17, NFU1, BRD3, SEMA3A, GRID1, RXRB, SDK1, TIMM23B, SEC31B, CLTRN, CERS2, EXOC4, ELF5, ACOXL, PCMT1, DPY19L2, TMTC4, PPP1R15A,
SLC38A1, CUX1, LRRC1, ZBTB5, VLDLR, MAPKAP1, DDAH1, KIAA0408, KCTD12, TFCP2, TBC1D8, DOP1B, MACF1, P2RX5, NUMB, QNG1, N4BP2L1, ZNF385B, ZFP37, IGFBP4, PSME4, OCIAD2, RAB36, ARSH, ZNF664,
TMEM45B, ZNF681, CFLAR, RPL26, PKIA, NMI, RPL23A, ORC3, SMARCA1, INPP1, ANKRD63, DST, ESRP2, SKIC3, UBE3C, FMN2, FKBP1A, CTPS2, CLPX, RPSA2, RPL19, LHX3, CDH19, KIAA1549, HRH3,
RCL1, MPPED1, SMARCD1, THAP12, ZNF799, EPCAM, CACNA1C, GPRC5D, RPS19, OVOL1, ADIRF, ARAP3, NUP214, TSPAN12, NLK, ANXA1, TMSB15C, HNRNPR, LIMA1, SMYD5, TTLL11, SYT7, ZNF560, NEFM, ZBED3,
RPL10A, MCM3AP, FREM1, BEND4, PHTF1, CARMIL1, SQLE, GGNBP2, PPP4R3B, GRPR, ACER3, CMTM7, ELAVL2, UQCC1, NARS2, ZFP82, CLINT1, KLHL3, TMEM42, FCGRT, TUBB6, MED13L, HNRNPA0, MLXIP, ZNF835,
MAN1C1, TMED4, TMSB4Y, HSDL2, EI24, INPP5K, PPP1CA, ECPAS, DIP2B, CBR4, SERPINF2, GSK3A, RAB39A, NAA35, KIF12, MBTPS2, WNT3, NKX3-1, P2RY1, NOM1, GOLGA2, CYRIA, ATF7, SLC25A13, ANXA2,
UBE2G1, RAB20, PTTG1IP, C9orf78, CCNJ, TNFRSF18, LRRC4, USP25, GALNT11, CYP4X1, POLR2M, LGALSL, PLS1, AKAP9, RBM4, BMP6, B4GALT5, ZNF665, TMCC3, SDR42E1, TM9SF3, FAM131B, SCAF8, COQ7, ARGLU1,
DNMBP, CLSTN2, DIRAS2, PHC2, DNM1, ELOVL2, TUSC1, DNAJB6, MEN1, COA1, TADA2A, DDOST, ZNF556, ALDH1A1, EPDR1, BAG2, B3GALT2, SCAF4, IQSEC1, ABHD15, ZNF207, TBC1D13, ZNF883, ZNF821, DAB2IP,
HS6ST2, VKORC1L1, C12orf75, ELOA, SLC38A11, KHDRBS3, PLA2G4C, TMSB4X, WDR5, RAD51D, SYF2, RNF130, COTL1, SHLD2, CYBB, TRAPPC2, RCE1, RPS3, KIF5A, VEGFB, TSPAN9, CNTN3, GAGE12J, DHPS, MEGF9,
OSBPL7, EXO5, CRAT, AKAP13, TRMT112, FBXO21, URB1, ING1, PRNP, MYO1B, DDI2, RAB39B, EIF3C, SOX5, PCDHGA5, B4GALNT1, IFFO2, KCNH8, FBXW2, KIAA1958, CDK5R1, RPLP0, PAX5, PMEL, LRRC31,
VAV2, DYRK2, PHF14, ARRB1, RPL7A, PLTP, RPS10-NUDT3, GGACT, LURAP1L, MT1E, SLC52A3, PPP4R1, RPL18, PWWP3B, ZNHIT3, PATL1, CYP4F11, AP3M1, VWA2, B3GALNT1, KLRG2, RNF39, CDC5L, PSIP1, SEC16A,
TMEM50A, HLCS, SLC35E2B, SLC19A2, ITPR2, TBX18, YTHDF1, KIF16B, YME1L1, CNN3, POTEF, TRIM27, SPTBN1, RPL27, AATF, ZFAND4, IGSF9B, SMIM28, REEP1, MYO1D, SLC7A2, RPL41, SF3B2, GTF2I, SMARCE1,
RAPGEF1, RAP1GAP, ST6GALNAC5, ZNF66, ZNF75A, RBM33, MTCL3, ATL3, MICOS10-NBL1, PCDH1, OLFM1, GYG2, MSH2, NSD3, TRIM26, WLS, CENPV, ZNF100, PRPF8, ABL1, KIF20B, RAB7A, VAPB, B3GNT5, ZFP62,
BRD8, DLGAP1, GNG4, ENY2, SLC10A4, NMT1, PPP1R14B, TRPC4AP, RPL6, NAXD, ACCS, DENND1B, PSD3, LRTM2, ALAD, KDM3A, NR2F2, BANF1, HDGFL3, ILRUN, GMNN, PLSCR1, SPTAN1, GRHL1, TYW1B,
KCNMB3, COXFA4L3, RAB11A, ANTXR2, TRIO, PSMF1, CENPC, CSF1, CCSER1, CALM2, PAQR7, TBL1Y, EEF1G, MLLT11, TUSC3, UBOX5, PAPSS2, ZNF502, PLAA, TMPRSS11F, ZBTB34, ABLIM3, CDKAL1, GPRIN2, SSBP3,
AMER3, ASB9, POM121, PRSS3, HPGD, ZNF823, TFCP2L1, CAMSAP1, TRIM32, DYRK1A, AHCYL2, TRAF1, ZNF630, RPS10, PRDX5, MAGEH1, AKAP12, GNA14, ADPRH, RPS26, TXN2, EIF1AD, SPOCK1, ZNF69, FAM32A,
SLC40A1, POLG2, GNG2, TRAPPC10, ERG, MKRN1, PTGER2, A1CF, ECE1, TFAP2A, BCLAF3, HEATR3, NIPSNAP2, COG5, NEDD9, SCG5, KLHDC7A, ZNF253, PDE4DIP, KCNJ12, FAM219A, CGNL1, UBA52, LMO7, NFYB,
EP400, C3orf52, AREG, NIBAN1, TXNDC16, PRKAR2B, MED14, MBTPS1, CHMP4C, FLAD1, OFD1, TPSG1, PCDHA11, APPL2, RARS2, SLC4A10, HNRNPDL, KCNQ2, NINL, CHD6, SUSD1, E2F3, RPL31, AACS, RASL10B,
CAMK2B, MEX3A, POFUT2, PRKCH, PPP2R2C, FBXO34, KIF5C, RHOBTB3, PAX9, UHRF2, NAALADL2, ZNF418, ZKSCAN2, CPE, TMEM230, MARCKS, FEV, TMBIM6, PCDHB8, USP21, RPS4Y1, HNMT, FMNL3, TNIK, CHGA,
CHKA, SARM1, PSMD3, PLCB1, VPS26B, CKMT1B, IP6K1, RNF24

Down-regulated or lower (1199):
HPR, CCDC47, GUK1, IFITM2, FAM24B, ABCG1, CD33, SEC14L2, NCAM2, H3Y1, GFOD1, MTMR9, TPRG1L, SESN2, SLC7A11, QSER1, EID1, HTATSF1, TIMP3, SAMD5, NR4A2, NUDT12, NRN1, PGK1, ZNF75D,
PDZD11, EPHA3, OPHN1, APOBEC3H, ADAMTS17, IFT70A, SKIC8, ARF1, SCO2, LDHD, BABAM2, RPF1, TAF11L12, CDIP1, BARD1, F11R, PGA4, TMOD1, GRAMD4, CLDN1, CECR2, SLC38A9, ST8SIA2, MAOA, TRIM43,
CILK1, NCR3LG1, AMOT, CBX6, C8orf48, MIS12, PRAME, FAM114A1, APCDD1, IGF2BP3, ITGB1BP1, RORC, TMEM116, TRIM11, MIPEP, LAPTM4B, BMPR2, HIBADH, GABRA3, ST6GALNAC2, TIMM17A, COL22A1, EGLN3, RANBP9, RFX5,
GALNT2, KCNF1, MAPK15, S1PR3, NBPF15, HLA-E, ASPHD1, PDGFC, POLR3D, LPCAT4, NGEF, MPP2, FDXR, ACKR3, TSHZ3, SEPSECS, SPINT2, RBL2, CA8, TRIM5, TP53I3, PGM5, KHK, SOX8, PCDH15,
LMNB2, FYCO1, SMIM10L2B, IGFBP5, HMCN1, PRDM6, SECTM1, ANAPC4, NCOA7, NFE2L2, TSPAN6, STEEP1, TSR2, SPTLC3, CAPN13, MAGED1, PKP4, MMP12, TFG, LTBP3, AASS, ZNF532, ASB1, GRB10, GADD45A,
MGST1, AKTIP, ATL1, FOLH1, LAMTOR2, RAB25, PRMT6, C3orf18, CDH18, HOGA1, MOCOS, GNPTAB, NRP1, CBX7, TMC4, VAMP8, M6PR, BDP1, U2AF1L4, DDX24, IGIP, SYCE3, EPN1, VWDE, NEDD4L,
VASP, SDHC, DYNLT2, EFHC2, LASP1, QKI, ST3GAL1, MAP7D3, NUAK1, TNFRSF12A, PIK3CB, HAPLN3, BCL11B, DIAPH2, ECH1, SHC4, STK36, TBCA, PRKACB, PLEKHA3, SMG8, RBMS3, NUCB2, KLHL31, BAHCC1,
STK39, GAGE2E, EPHA2, MAGEF1, KRR1, CCDC59, NTS, UROD, ADA2, ESYT3, UVSSA, THRB, DUSP9, TLL1, TIGD1, ASS1, TRHDE, TRIM49C, PREX2, MSL3B, RHBDD1, CYP2S1, FCGBP, LCN2, TRIM17,
CYP2C9, RAB32, GBP2, CYP1A2, VPS45, PELO, PABPC5, VBP1, INTS3, HOXC13, PCGF5, AJUBA, VMA21, GNAS, VWCE, GDNF, TRIM49B, SLPI, ETNPPL, BTG2, LGI2, TNFRSF1A, SLC27A5, ANKRD11, SULT1A1,
INTS2, INHBA, OSBP2, KRTCAP2, FOXJ2, BTG3, TRPS1, ITPRID2, ATP1A4, ATXN10, SRD5A3, EPHX4, TMBIM1, PIK3R3, SLC2A4, THNSL2, ACY1, NPIPB6, BCL6, IFT172, TAF11L11, TLCD2, TMEM63A, SPRY3, ALG13,
OSBPL3, DENND2C, CSTF2, ABHD6, NEBL, ISG20, DDIT4L, AKR1B10, SECISBP2L, IMPG2, RNASET2, TK2, SH3BP1, CLDN7, SSX2IP, TMEM14C, GSTA1, SYNGR1, TENM2, MAGT1, PYCR2, CLOCK, ETFB, PGRMC1, HAX1,
SLC25A11, SEL1L3, BAG3, BCAS2, ANO6, ATIC, PNKD, SMARCD3, CNTNAP3B, OST4, CREBL2, HSP90AA1, CYB5R1, ZC4H2, CETN2, SEMG2, PRRG4, TCF25, GPR158, ZNF516, MCC, SEMA5A, KIAA0040, ZNG1E, USP40,
DAPK1, RARG, NANOS3, RHOV, ADA, FAF2, SLC33A1, ZNF595, SOX11, MSH6, ADRB2, NSDHL, ZNF488, ATP6V0D1, DGLUCY, AGPS, EPHX1, ABHD4, GAGE12F, ADAMTS19, NMRAL1, SNX33, PRSS8, ZNF215, KLF9,
FBXL5, ACOT9, BLVRB, ZMYND12, ELAPOR2, SLC45A2, GNAO1, TFPI, PTPRR, PPP1R7, SLC35F6, FLNA, IDH3G, PEX5, MCTS1, IL1RN, ANXA5, FTH1, SDC3, ASB5, ATF3, PPP2R5A, IGFBP3, PIK3IP1, TMPRSS4,
GPR176, RAB6C, NLGN3, MSN, DDHD1, PABPC1L, KLHL13, PRSS12, C9orf40, GLP1R, CDCA7L, PDE1A, ROBO1, KCNU1, FAXDC2, MFAP3L, MPV17L, PSPH, BARX2, NINJ1, ULBP1, DUSP4, CYP2C18, ITGAD, LRFN5,
PHACTR2, TLE6, RAB26, MTR, VCX3B, DIO3, PHKG2, INTU, SEC61A1, USP32, PCDH18, SBSN, RIMKLB, ZDBF2, ZDHHC14, CLSTN3, PSMC5, LAMP2, DNASE1L1, PMS2, GUCY1A2, TMEM144, PGM2, TAX1BP1, ZNF703,
KDM1B, TSPAN7, SEC11C, ZNF354A, YBX3, GUCY1A1, ABTB2, PLS3, ACAD11, MINAR1, CHMP2A, SNX17, CDK6, CARS1, TM7SF3, MTX1, TBC1D7, TSC22D3, MICAL2, MICU3, LYNX1, ATP6AP1, NOMO3, COL3A1, CCDC88A,
DOK6, TFE3, AP4B1, JAKMIP3, DRC4, PIGG, SLITRK3, TSLIG3A, RNF227, ANKRD27, GLB1L, NMU, IL13RA1, SLAMF7, MEF2C, DUSP2, TBL1XR1, DDX43, CD177, F8, UGT1A7, SLC39A11, PQBP1, ERBB2, SLC35F1,
PCDHGB5, ARID5A, RTL8C, MARVELD2, KLHL1, TRIM45, SERPINB5, ABCC1, NKIRAS2, NAA10, MAGEA1, RBMX2, SHISA9, TNFRSF10C, ANK3, FAM171A1, KCTD2, ZNF365, SLC38A12, COL1A1, C16orf96, DCST2, SLC1A3, KCNG1, ZNF778,
CHPT1, TRERF1, SCD5, PMP22, ANTXRL, SLITRK2, VSTM2A, ARFGEF1, KCNK1, EPN2, GPC4, MRFAP1L1, ZNF217, CRYZ, GSTA2, UBE2A, CYP2E1, NRG3, BEX2, NDP, AOC2, HMGN5, ALOXE3, PLEKHG4, CBLN2,
APOBEC3F, PREB, RHPN2, KIAA0232, NLGN1, PRAMEF14, PTPN20, SCART1, DUSP16, AFF3, MRFAP1, BCAP31, PMAIP1, KIF1C, GPR161, NTPCR, VWA5A, PSENEN, TMLHE, TRIM48, IBA57, SLC38A3, GLI1, DRAM1, TCEAL8,
TANC2, FXYD5, TSLP, PPP2R2A, TWIST1, NUDT6, CIB1, CNKSR2, TRIP10, VCX, AOC1, TGFBR3, HS1BP3, FRG2C, PCGF3, PPP3CA, SYNGAP1, ALOX15, PTPRM, CTSZ, NLRP9, TEX2, CES4A, SYT4, CDYL,
ARMCX6, EPPK1, SLC22A2, ATP10D, DQX1, OBSCN, GPIHBP1, ARHGAP9, TNFRSF10D, HNRNPH2, NUP54, ITGA5, LAGE3, FAM8A1, TAF9B, GPER1, ADGRD1, IL2RB, CNN2, BRDT, NEGR1, OTUD5, CHST11, RAI14, NFATC1,
AADAT, HPS1, PGAM4, VPS35L, BEST4, TBC1D17, MRPL24, SPTBN4, TANC1, SLC39A8, NOL7, RSU1, FAM133A, OAT, FBXO15, TNFSF15, BDH2, HEPH, SRR, NDUFAF8, SLC9D1, ZSCAN4, MAGEA2, TMEM14B, ZNF597,
SEMA3C, MYBL1, TPMT, C10orf62, LLGL1, SARS1, CPEB2, LMO4, SMOX, LIF, GTF2H2, STAC, CLDN10, ZFPM2, RPAP2, CELSR1, SLC22A17, TOB1, PLD2, FXR2, EMD, PLPPR1, KLK4, TMEM125, NOVA1,
HLA-F, EPHA5, HIVEP1, GAB3, MYLK, VCX3A, PRAMEF8, KLHDC7B, DYRK4, THBS4, YPEL2, GHR, MTHFSD, STK33, COL6A2, ATP6V0E1, C1GALT1C1, GTF2H2C, TIMM8A, HOXC12, PTPRD, JDP2, EPB41L1, YAP1, RBP5,
CSAG1, ERBB4, EPRS1, CDCP1, MANEA, MATN2, BPHL, MMP16, EFNA3, PTPRE, SLC6A16, CLEC2D, OR8G3, CCND1, TENM4, GLMN, DUX4, ATP1B3, PDIA6, DHX58, RBM24, ADAMTS1, CD37, ATRAID, FAM50A,
FECH, LIPT1, STBD1, DOCK3, SNX8, CAPN1, ZNF546, ANXA9, MUC4, CYB5D1, CDPF1, SLC11A1, EFNA5, PRTG, DKKL1, HSD11B2, TRIM21, TEAD2, LHFPL2, COL4A5, NHSL3, ZC2HC1C, LPCAT3, VIM, HEPHL1,
ADM2, SFXN1, NF2, ANKRD1, PLPP1, TCEAL4, NAP1L3, TSPYL1, MAN1A1, LRRC7, FAIM, NSMCE1, MED12L, RHOC, FTCDNL1, XPNPEP3, FADS2, CCNE1, FMO4, NETO1, HLA-C, THBS1, SESN1, KRABD2, ACSF2,
LAP3, ACTR3, URI1, IRF6, PCDH7, SELENBP1, TRIM43B, MMACHC, STAG2, CADPS2, PTGS2, KDM6A, USP54, EEPD1, TENM1, GBA1, PTPRG, SLC35B3, FIGN, GRIPAP1, AMZ2, C1RL, PCDH11X, PRAMEF12, PPP1R3F,
GABRE, AMACR, PYGO1, NIT1, ARHGAP44, CETN3, LRRTM1, PIGV, ZNF346, SALL2, OR8G5, RNF213, BCORL1, ATG4A, JMJD4, SLC41A1, RELL1, TNFRSF10B, ZNF536, NTF3, MAGEA12, PNPO, BATF3, C13orf46, FAH,
RDH12, DCAF6, ASB2, C4orf33, GPX8, COX7B, TMEM14A, CXCR4, FBXL17, WDR44, ABCA12, PACSIN3, BEX5, RPP40, EFS, NDUFA1, TEF, ATP12A, TAFA2, LPIN1, NR1H3, BEX3, RTL8A, RASGRP1, HSD3B1,
PSMD10, IFITM3, MYOZ1, PIK3R1, ACADVL, RAP1GDS1, HEXB, OGFOD1, ZNF711, ZNF251, GPRASP1, CD63, CNTNAP3, GPR155, TCEAL7, BASP1, BMAL2, CTAG2, MBOAT7, AHI1, CRACD, ATP11C, LRBA, ELL3, SNUPN,
COL5A2, NEIL1, PLA2G4A, SNAP47, MGMT, TTC34, SUPT7L, MBNL3, SACK1G, WDR1, IQSEC2, MORF4L2, ESRRB, NRBP1, RANBP3L, HSPB1, FN1, GTF2E1, H2AZ1, TRNAU1AP, ALCAM, SMAD6, CNTN4, SFXN3, GSPT2,
HOXB5, SNF8, SLC6A9, EBF2, SLC7A5, SIRT3, IQCE, RNF113A, ARMCX3, MBD3L2, PRPS1L1, ZMYND10, SYNE1, SLC27A6, ANKRD24, TCEAL9, COPS8, TSPYL2, LIMCH1, NSG1, PIAS3, ITGB4, SACS, NXF2, PDE10A,
FST, LRRTM4, STK26, NTNG2, SEC23A, PDXK, ADORA2B, ADAM15, SEMA3G, CYP1A1, ALDH3A1, ZPLD1, RPL26L1, ATP2B4, SEMG1, TBX3, ACTA2, RNF180, TRIM23, NQO1, GPRASP2, NABP1, CEP70, MAPK3, WDR72,
TRIM38, TOX3, SERTM2, NAT9, HSPA12A, RGS9BP, PTCD2, PM20D1, SLC24A3, ALDOC, EID2B, CFAP69, KCNIP3, BTN2A2, RAVER2, ZNF367, ITSN2, AARS1, SLC22A14, ADCY9, CEBPB, NECAP1, CNTNAP4, DRC9, GPR63,
METTL13, SKAP2, ARHGEF17, MPV17, PRKAB2, CYP11A1, EIF4EBP3, PTBP2, SLC25A14, DCAF5, GAS6, ENO3, AIMP2, LIN7A, ADAM11, DOCK6, ADAM23, MXRA8, MYL5, NLGN4X, TSPEAR, BCHE, FSIP1, DZIP1L, PTPRU,
CYP2C19, SLC2A11, PLXDC2, QSOX1, DNAAF3, SLC25A24, MAGED4, DGKH, RNASEK, LUZP2, SCPEP1, SLC16A2, SLC50A1, SLC9B2, GLRB, VANGL2, SLC35E4, LRRC8C, DNAJC7, MYRIP, HMOX1, TARS1, DNAAF4, RHOB, CTBS,
TIMMDC1, HLA-DQB2, CCDC85A, C1QL3, NVL, KCNS3, USP17L2, GDI1, OOEP, BHLHA15, TTYH2, RBM41, GPNMB, NLRP2, RADX, ENDOD1, GLYAT, TMEM107, BNIP2, U2AF2, GPRC5B, TRIM49, SERPINA3, ADAMTSL4, ICA1L,
PARP3, ZIC2, TGM3, DLG5, CHST15, CSMD1, CHCHD10, EHD3, SELENOM, SUSD5, CLN8, GAGE12G, GHITM, SMC6, PTER, STXBP5L, PRKD1, SLC10A3, SIAE, KCNC2, HTR7, ADGRB3, PHYKPL, BANK1, ZDHHC7,
TTLL7, THOC2, ATP6V1E1, ARHGAP29, BEST1, HACD1, TP53TG3F, NOTCH3, HERPUD1, CEBPG, SLITRK6, A2M, TBC1D1, LHFPL1, HOXB9, MYLIP, MICA, RIDA, USP27X, KCND2, ATP1B1, NIPSNAP3A, PER3, KLHL32, PTPMT1,
CFAP68, ATAD2B, NME5, PHLDA3, MORC4, PCK2, AK4, TNFRSF19, NLRC5, LRRC37A3, MVP, RNF187, HSD3B7, POLG2, ZMAT1, EDA2R, FAM174A, RIT2, FAM228B, SERTAD3, MKRN3, ERBIN, SSR1, SNX7, SNRNP48,
TRAPPC1, SLC4A4, NEIL2, TTC1, TRMT2B, TMPPE, SPRY1, MAGEA6, GFM2, ANKRD44, RNF43, DDX5, MRPL55, TARS2, KDELR2, HAO2, HLA-B, FAM120C, HPSE, SPIC, EOLA2, HSD17B10, LRRN1, SLC4A1AP, ADHFE1,
CDC42BPA, ISM2, ELMO3, MAGEA3, SCNN1A, BRWD3, ZFP36L1, APOLD1, DDIT3, PHLDA1, SLC35C1, BNIP3L, LDOC1, TAF12, ZNF334, CLSTN1, LONRF1, SLC16A3, WWTR1, JAK2, GCLC, ADGRL3, THRSP, SLC25A48, COL4A6,
TRIB2, HSPA4L, RNF217, HLF, INTS6L, PNMA2, GULP1, ARHGEF2, BEX4, MPZ, PTGFRN, PURA, MECP2, NLRP2B, TXNRD2, C1R, CCNH, ABCD1, XG, CCDC121, NKX3-2, LDAH, KCNAB2, IRS4, DYNLT4,
UBL4A, HSD3B2, TSPYL4, MYADM, FAM86B1, TPTE, DGKB, ODF2L, SLC25A5, ZBBX, NENF, SPATA18, RFLNB, HLA-A, ZNF839, H2AC25, METTL21A, RUSC2, FHOD1, SATB2, FRMPD3, GJD3, CHAC1, ARV1, PPIC,
HOXB3, MAPDA, PLEKHG2, TCEAL6, FERMT2, ST8SIA4, RPL10L, GNG5, SLU7, EFNA4, SLC39A10, NAIP, HAS3, GDF15, SPECC1, EXOC1, FAT4, PON2, MDGA2, C1QTNF3, AHR, CEBPA, RILPL2, PDRG1

Study: GSE163240
